Organism: Homo sapiens
Source: Harmonizome dataset LINCS L1000 CMAP Signatures of Differentially Expressed Genes for Small Molecules
Set type: small molecule perturbation
Association: gene-small molecule associations by differential expression of gene following small molecule perturbation
Measurement: gene expression by L1000 assay

Increased expression (58):
1060P11.3 ADCY9 AQP1 AQP3 ATP6V0E2 C1orf115 C4BPA CA12 CADM1 CALR CD40 CD99 CNOT4 COLEC12 CRABP1 CXCR4 ENO2 EPHX1 EVL FADS1 GRIA2 HEY1 HMGN3 IGFBP2 IL17RB
IRX5 ITPRID2 KRT6A LAMP3 MAOA MKNK1 PLAT POU2AF1 PTGS2 RAMP1 RNASE1 SDC3 SELENBP1 SELENOP SFRP1 SFTPA2 SFTPB SFTPC SFTPD SLC39A8 SPON1 SPON2 SPTSSA TCIM TFAP2C
TFF3 TFPI TGFBI TMEM45A TNC TSPAN4 TSPAN7 ZNF331

Decreased expression (30):
- ACD (ACD shelterin complex subunit and telomerase recruitment factor)
- ACTA2 (actin alpha 2, smooth muscle)
- AKAP12 (A-kinase anchoring protein 12)
- CD24 (CD24 molecule)
- COMP (cartilage oligomeric matrix protein)
- CRISP3 (cysteine rich secretory protein 3)
- CTSG (cathepsin G)
- DHRS2 (dehydrogenase/reductase 2)
- HLA-DQA1 (major histocompatibility complex, class II, DQ alpha 1)
- ID2 (inhibitor of DNA binding 2)
- ID4 (inhibitor of DNA binding 4)
- INPP4B (inositol polyphosphate-4-phosphatase type II B)
- LCN2 (lipocalin 2)
- MARCKSL1 (MARCKS like 1)
- MMP7 (matrix metallopeptidase 7)
- MYLK (myosin light chain kinase)
- NEFH (neurofilament heavy chain)
- NR2F6 (nuclear receptor subfamily 2 group F member 6)
- OPN3 (opsin 3)
- PAN2 (poly(A) specific ribonuclease subunit PAN2)
- PEG3 (paternally expressed 3)
- PSCA (prostate stem cell antigen)
- S100P (S100 calcium binding protein P)
- SATB1 (SATB homeobox 1)
- SNAP25 (synaptosome associated protein 25)
- SPARCL1 (SPARC like 1)
- SYNGR3 (synaptogyrin 3)
- TJP2 (tight junction protein 2)
- WASHC4 (WASH complex subunit 4)
- ZFPM2 (zinc finger protein, FOG family member 2)

Gene list: BRD-K04853698_LDN-193189_MCF7_24_h_1.11_um
